Organism: Homo sapiens
Source: Enrichr library Sciplex Drug Perturbation Signatures 2025
Set type: genes differentially expressed after treatment with a drug or compound
Resource: https://jaspar.elixir.no/

Up-regulated or higher (500):
RHOT1, CFDP1, STRN4, KCTD3, CAMK2G, PDE7B, WWC1, UBTF, TTC23, MUSK, SEMA3C, POLDIP2, RB1CC1, NEDD4L, TMOD3, LARP1, CHD1L, CLU, ETV6, ZFAND5, PIP4K2A, RBMS2, TRIB3, MRPS27, CDK12,
LRP5, AGFG1, DIS3L, LIMCH1, NSD3, ZMYND8, PRKAA1, JPT1, ATXN2, PTTG1IP, HNRNPU, PRPF8, SYNE2, TOB1, PTEN, FBXW7, TAF3, EMP2, MAP4K4, VDAC2, PREPL, RPL4, RPL37A, FAU, EIF3H,
OGA, CYP4F3, PDE3A, RUFY1, SEPTIN6, SIK3, MAVS, NUTF2, COA7, GRB2, MISP, BTBD9, PARD3, TOP2A, CERS6, TMCC1, ARHGAP32, KIF18B, KCNH8, CCT4, NCOA3, MBNL1, NEBL, SRPK1, CDK6,
FANCC, HSPBP1, ZNF562, MIOS, ANXA4, MAP3K20, MTHFD1L, RFWD3, TUBA1C, RAB10, CHD4, EEF1D, NFIB, USP6NL, USP34, ZFR, ACSL3, MCM10, CDK5RAP2, TNFRSF21, ZNRF1, GTF3C3, RPL27A, ARID4B, SMARCA4,
RPS23, TADA2A, ATAD5, ETV4, FBXO17, CPNE7, AGAP1, DLG5, ASCC3, WDR36, GOLM2, KIAA1958, ACLY, PDE4D, PDE4B, MESD, CEP128, MACF1, DSPP, RBM23, RPL39, AHNAK, BPTF, NBEA, MARK3,
NDUFB7, TNPO3, RPS9, RPS15, TIAL1, LLGL2, BRD4, CYBC1, MAP7, INTS2, ELP3, MYH9, APOOL, AKAP12, EIF5AL1, MAP3K5, NUB1, RPS6KA3, KHSRP, EIF4G2, RAPGEF1, RCOR1, MMAB, COA1, CHKA,
KPNB1, ESF1, NSUN2, IDE, NOP58, ATE1, FAM13A, RPL38, KNTC1, HADHA, RAD9A, MYL6, RBMS1, SLCO3A1, BRCA1, DSTN, TMEM164, NCAPG, ATRN, NAP1L1, BDP1, PHIP, ADAM17, PIGS, SREBF2,
FNBP4, CD63, SYNCRIP, GATA3, NOC2L, MAPK8, NAA25, ANAPC5, EHMT1, JAK1, DHX33, TYW1B, CACNA2D1, AFG2A, ZNF195, TUBA1B, ATXN7L1, CELF1, NEK9, SNX27, NR3C1, ARID1B, CDC123, TARBP1, ZBTB7A,
BMPR2, ZCCHC8, STT3B, PRIM2, KRT8, PALLD, PRKCA, SLFN5, GFRA1, PRR11, SLC7A11, ARHGAP18, ARHGEF3, IGFBP3, CCAR1, TEAD1, DDB2, WDR82, ERCC6L2, GBA2, UBAP1, ADGRE5, SNX6, ZCCHC7, MPZL1,
KCMF1, FN1, RBPMS, PRKD2, COX8A, CBL, XPO6, TFF1, RABGAP1, HNRNPR, PI4KA, RPS8, SMG6, PHB1, CCDC124, RBL1, FDPS, URM1, ACTN4, WWP2, TCF12, PSMD8, CALM1, MFF, USP45,
CBR4, GSTP1, TMEM117, CCNT1, CRTC3, IGF1R, MRTFA, RBBP6, ANKRD28, SYNRG, HNRNPL, HADHB, ATP2B1, OAS1, NCAPG2, INVS, DHDDS, SCGB1D1, ZC3H7A, RPS2, GINS1, ARID1A, KIAA0319, EPC1, BNC2,
IDH1, AHCYL1, IQGAP2, HIVEP1, MYOF, RPL30, CABIN1, CEP152, SIPA1L3, ASPH, NCEH1, IMMP2L, CLOCK, PDZD8, RAB11FIP1, GLIS3, KIF3A, TTC1, MALRD1, HECTD1, PDE1C, EBF1, LSG1, LDLR, KRT18,
EIF4E, RPL32, DHCR7, MB21D2, PRSS23, PRP4K, TCF20, TTLL10, GART, RPL28, QKI, RAB34, POLR1A, CAMKMT, TBC1D32, NFATC2IP, ARL16, RASAL2, FBXL17, MEIS2, MED14, MYEOV, PLD5, NUP210, SLC9A8,
MORC4, IPO9, TBC1D5, SMYD3, ARIH1, EIF4B, HSPG2, UBE2H, FOXM1, NCOR1, POLA1, DIAPH3, HNRNPUL1, NUCB2, BAZ1B, SYNM, BMP6, PIK3C2A, SIN3A, CKAP2L, MKI67, ERC1, TASOR2, NR2C1, RBBP8,
ASPM, OSGIN2, WAPL, ATXN7, CEP112, PUM3, SNX13, BSG, ROCK2, MAP2K1, PTPN11, ZDHHC2, YWHAB, TRAP1, TPT1, WDR27, LARGE1, IGF2BP3, GPR39, DST, PPP1R12A, XPR1, PDE10A, UBA2, GREB1,
RC3H2, SPG21, NDST1, IGF2BP2, ZNF318, ARHGEF12, RPS13, STX2, ABCC2, MARCHF5, PSMB7, SEPTIN7, ANK2, SON, MAP4, PTPRM, ENAH, NRIP1, TBC1D20, LRIF1, PLCB1, CLTB, SLC7A5, PCM1, SUPT5H,
ZFHX3, HLCS, HDGF, EXOC6, ANKRD13C, GALNT2, CFAP36, PRRC2B, SSBP2, DNMT3B, SMYD4, R3HDM1, VTI1A, RAB8A, HAUS6, OSGIN1, FZR1, SMIM44, MGST3, BCAR3, MLLT10, YWHAG, CENPF, ALG8, RBM47,
SMURF1, DNA2, JADE1, MRPL13, RTTN, COL4A5, DCAF7, CD99L2, PRKAG2, ZC3H13, QSER1, MPG, ZBTB20, RPLP1, PTGES2, BRIP1, MAST4, GPATCH2, TNPO1, ACTG1, CLIP1, CTDSPL, GALNT1, NUP214, CENPP,
GLG1, STX16, TAC4, VPS72, PPP1R10, NDUFV3, TNKS2, PRKDC, ATP6V0A1, DNAJB14, IQGAP1, CD2AP, DTNB, CLASP1, PIBF1, MYL12A, CASP2, ETS2, PARVA, BLM, VEZT, PFDN5, FLNB, R3HDM2, CTBP2,
SMC3, MYO1E, MED27, THADA, ZNF106, MED13, GSTCD, MXD3, TXNRD1, SHROOM3, ROBO1, CAND1, EPN2, ASXL1, SEPTIN9, DENND5B, STOX2, ARHGAP17, RAB3GAP2, DDX17, INTS7, CUL2, CENPE, HUWE1, NACC2

Down-regulated or lower (500):
N4BP2 SPTBN1 ATP2A2 CAMK2D NLN WNK1 SEC63 RNF169 IRS2 TMEM87A THSD7A SETD5 NR1D2 BTBD7 PDIA6 FILIP1 DKK1 AMBRA1 PLOD2 PRMT3 LARP4B SLC1A5 TBC1D4 HECW1 PRKCI
WIPI1 KIF3B RBM6 TBCA MEGF8 ZKSCAN1 CMC2 TPD52 GNAI3 MTFMT YWHAE CUX1 PLA2G4A CEMIP2 AKR1B10 SLC25A37 UNC13B FHL2 UCK2 FRK THRB TPM1 WDR20 RTCB FKBP3
ECHDC2 DAPK1 KDM5B SCAF11 APP FRA10AC1 SKIL RNASE1 ABI1 PHTF1 SMOC1 PLEC GPRC5A CSNK1D SLTM MTUS1 PAPPA TTC7B ETFA PTPN4 SLC38A1 EML4 CERT1 TAPBP MAP4K5
CAPZA2 USP39 RGS3 LRMDA BAIAP2L1 LUC7L NPEPPS B4GALT5 PLCE1 USP36 FARS2 RBM33 PHLDB2 LPGAT1 KLF6 PKP4 CYSTM1 SGMS1 EVI5 KDELR1 TMED3 UBAP2 KRT81 LDHA PMEPA1
GPBP1L1 PLD3 ARHGAP12 SRGAP1 AKR1C1 UGGT1 NBR1 NRCAM NFAT5 SLC7A6 WASF2 CLIP2 KRT7 PCCA PLAUR FAF2 BCAS3 LAMB1 H2AZ2 LTBR RORA EIF1 MAP3K14 PPP2R2A PHKA2
IP6K2 HMG20A SH3D19 RPS19 TNRC18 TMPRSS4 ZNRF3 CA12 FOXP1 ERN1 TANGO6 FAM107B NHS DENND2B CD151 ARHGAP21 CHORDC1 EHBP1 ZNF146 SYNJ2 SQSTM1 EFNA5 TTC28 HDGFL3 YAP1
SLC35B4 PACS1 ITGAV HERC1 INSR PAQR5 SERINC3 ALDH2 TANC2 TALDO1 STRBP COG5 XBP1 ZNF235 PDK4 BCL2L1 TCEA1 PHF14 GSE1 LMNA ENOSF1 PSMD1 GPATCH8 KIF13B ANKRD44
HNRNPH1 CPPED1 DIS3L2 TMEM165 KYNU PLS3 MACO1 EPS15 PRTG ZNF638 SNX14 TNKS ENO1 SLC44A1 MICU1 GALNT15 PICALM USP3 TTC19 CCPG1 CTSD FNDC3B CNTNAP3B GSR SAMD8
TRIO ATXN1 RRBP1 EGLN1 SLC22A3 CCDC12 PSEN1 CUL5 AKAP10 CD38 SUMO1 IFT81 MUC5B TPI1 FLVCR1 MEGF9 EPB41 CDC42BPB SLC2A13 RSF1 HM13 TJP1 VPS13A XRN1 RFX2
FHIT SAV1 MCU RHPN2 TGFBR2 PTPRG FCGBP HIPK2 LPAR1 DERA HSPA9 ZNF644 CDC37 AKIRIN1 HIP1 BTAF1 MFHAS1 ST6GAL2 MPP2 SLC7A7 PLEKHA5 PCDHB16 LRP10 PRKAA2 TMEM245
FBXO28 B4GALT1 CYP24A1 CPEB4 SPPL2A SUPT6H MAP3K2 MLH3 HNRNPC LURAP1L FAM120A EPS8 LIMD1 FAM177A1 NIBAN2 ETNK1 DNMT3A WAC FOSL1 CNTN1 FLNA NCKAP5 VMP1 RPS16 DENND4A
UBE3C RPLP2 CACNA1D SREBF1 ZMYM4 CYB5B ATP5MC2 SKAP2 MLKL VSIG10 TRERF1 KPNA1 SEC23A REPS1 NUFIP2 TMEM44 DCBLD2 SHISA5 HIF1A MPRIP WDR70 TMEM65 ACYP2 FAM161A INTS9
PTPRF CANX YWHAZ ATG13 ANP32A AARS1 FOXN3 UBE2Z YY1 FRMD3 NCOA7 SKI PARN IL13RA1 BMPR1B DNM1 P3H4 NSMCE2 COL4A6 UBE2E2 DENND1A NRDE2 GARNL3 PFKFB3 CARNMT1
TPM3 NRG1 CEBPZOS BLTP2 AKT3 WDR44 SYBU STX8 DNAJC7 PRPF3 ARL15 POGZ FGB RIN2 GSPT1 ARFGEF3 TFPI TM4SF1 FOXJ3 SRPK2 CXXC1 SLMAP RTN4 BLTP3B KANSL1
MEIS3 SPATA6L RRN3 TASP1 LGR4 ARMH3 MICAL3 SLC35F3 DNAJC22 VPS13C SRFBP1 PPP1R9A TESC EPB41L5 NFX1 LPP VPS54 ATRX MLPH NQO1 POTEF TMEM59 UBE4A CLPTM1 NRF1
SHANK2 PPP4R1 AP2S1 S100A6 AKAP13 PTGR1 TCF25 ANKRD17 MICAL2 HMGCS1 ARHGEF28 NT5C2 NR4A1 CBFA2T2 RAP1B NECTIN2 WWOX ITGB5 ABCC1 SLC38A2 ZC3HAV1 PTPRA CFLAR ITGA3 TTC3
DDX46 AVL9 PRKCSH FGG ZBTB4 DNAAF9 ABCC4 STXBP3 MIB1 TMEM123 SCMH1 CNOT4 TNRC6B TPM4 WDFY3 RBFOX3 FER NOSTRIN HERC4 CD81 CD44 VIRMA GRAMD1A ATP8B1 EP300
RAB31 RNF145 PSD3 HP1BP3 NMT1 PPP6R3 GPCPD1 MRPL3 LOC102724023 KPNA6 SLC39A14 NANS UBC PTPRJ GRIN2D MORF4L2 DGLUCY SLC12A2 UBL4A ITGB1 RHOBTB1 URI1 SLC16A4 KLF13 ACAP2
THSD4 PARD3B MYCBP2 TNS3 CCNI AFF1 PFN1 MDM2 SMOX SERPINE1 RHOA BMERB1 USP7 AKR1B1 RECQL AUH CDC42BPA NEDD4 KIFC3 AGR2 RARS1 CRADD WWTR1 TNFAIP1 BIRC6
TRIP4 LMAN1 MYO18A ALDH1A1 GJD3 LONP2 EMC10 SH3PXD2A ACOX1 ARF4 AKR1C3 LITAF EXT1 FBXW11 MKLN1 P4HB TLK1 MLXIP XRCC1 ANKRD30A OPHN1 SH2D4A HMGA1 ABCC3 PPP1CB

Gene list: A549 AC480 100NM 24H
